Organism: Homo sapiens
Source: Harmonizome dataset LINCS L1000 CMAP Signatures of Differentially Expressed Genes for Small Molecules
Set type: small molecule perturbation
Association: gene-small molecule associations by differential expression of gene following small molecule perturbation
Measurement: gene expression by L1000 assay

Increased expression (33):
- 1060P11.3
- ABCA8 (ATP binding cassette subfamily A member 8)
- ABHD4 (abhydrolase domain containing 4, N-acyl phospholipase B)
- ADH1B (alcohol dehydrogenase 1B (class I), beta polypeptide)
- AKR1C1 (aldo-keto reductase family 1 member C1)
- AKR1C2 (aldo-keto reductase family 1 member C2)
- ATP9A (ATPase phospholipid transporting 9A)
- C6orf62 (chromosome 6 open reading frame 62)
- CD55 (CD55 molecule (Cromer blood group))
- CDKN1A (cyclin dependent kinase inhibitor 1A)
- CHI3L1 (chitinase 3 like 1)
- GCH1 (GTP cyclohydrolase 1)
- HMOX1 (heme oxygenase 1)
- HSPH1 (heat shock protein family H (Hsp110) member 1)
- IL10RA (interleukin 10 receptor subunit alpha)
- KIF14 (kinesin family member 14)
- MAFB (MAF bZIP transcription factor B)
- MAOB (monoamine oxidase B)
- MIR22HG (MIR22 host gene)
- MPO (myeloperoxidase)
- NAMPT (nicotinamide phosphoribosyltransferase)
- NEAT1 (nuclear paraspeckle assembly transcript 1)
- PTX3 (pentraxin 3)
- RBP4 (retinol binding protein 4)
- RGCC (regulator of cell cycle)
- S100A9 (S100 calcium binding protein A9)
- SERPINA1 (serpin family A member 1)
- SGK1 (serum/glucocorticoid regulated kinase 1)
- SLC2A3 (solute carrier family 2 member 3)
- SOD2 (superoxide dismutase 2)
- THBS2 (thrombospondin 2)
- TXNRD1 (thioredoxin reductase 1)
- XIST (X inactive specific transcript)

Decreased expression (30):
RAMP1 PPP1R3C RBM47 IGFBP3 KRT4 H1-0 NRG1 SRC CCND1 PRSS23 TPM2 CTBP2 RIPK4 SPAG16 GPRC5A CCNF PSPH CD24 RPL31 TFF1 PMEPA1 ADGRE5 LAMP5 RRS1 TPM1
EEF1A2 ALCAM XPO7 RCN1 ALDH1A3

Set: BRD-K58618158_-666_A375_6.0_h_10.0_um
